Gene list: ZIC2
Species: Homo sapiens
Database: Harmonizome dataset CM4AI KOLF21J CRISPRi Gene Perturbation Atlas
Description: Zic family member 2. This gene encodes a member of the ZIC family of C2H2-type zinc finger proteins. This protein functions as a transcriptional repressor and may regulate tissue specific expression of dopamine receptor D1. Mutations in this gene cause holoprosencephaly type 5. Holoprosencephaly is the most common structural anomaly of the human brain. A polyhistidine tract polymorphism in this gene may be associated with increased risk of neural tube defects. This gene is closely linked to a gene encoding zinc finger protein of the cerebellum 5, a related family member on chromosome 13. [provided by RefSeq, Jul 2008] (NCBI Entrez Gene Database, 7546)
Set type: gene perturbation
Association: gene-gene perturbation associations by differential expression of gene A following perturbation of gene B
Measurement: gene expression by RNA-seq

Increased expression (309):
TCF24, IGFBP3, MRLN, ENKUR, TBX15, RASL11B, GRID1, RASD2, ARSD, LYG1, APOL6, MAGIX, FAM186A, COL12A1, COL8A2, SPNS2, HBA1, GJA4, OPRM1, HSF5, RSPH9, RUNX3, LOC124902694, RP1L1, RBP2,
PRICKLE3, KCNA3, TMEM100, ASB17, CCDC62, FRMD1, MUC6, PCDHB4, DRICH1, NOXO1, CASP4, ERN2, DDN, UNC13C, SOX10, TMEM151A, MYBPC1, NOD2, BTC, HGF, NRAP, KCNJ2, KCNIP3, DPPA3, MAGED4,
S100A1, LGR6, MUC20, ACOT12, LGALS4, TMC8, OVCH2, SP8, WIZ, SPP2, LYVE1, WNT3A, PAX5, SLC16A8, NCCRP1, ASB12, COPRS, RSPO1, NEU4, SLC23A1, TRIM73, PTGER3, RPL3L, HCST, ETV2,
FAM240A, CLDN18, STMN4, FOXN4, TBC1D3L, SLC2A2, RSPH4A, ZNF729, PCP4L1, SPATA22, GCSAM, PARVG, FAM107A, RAX2, AVPR1B, IRF2-DT, LINC02762, C17orf114, H4C13, TERB1, ATP5MGL, H2BC3, RNF227, G6PC1, FCSK,
H3C1, RIPOR1, CCDC42, LRRN4CL, ROPN1, HBA2, SLC22A16, P2RY2, SIX1, FOLR1, ENPP3, SLC6A7, SLC26A7, NIPSNAP3B, IL22RA1, CYTIP, NANOS3, PTPRH, IRF8, ABCB11, GPR83, PABPC1L2A, STARD6, IL1R1, PDE1B,
HAPLN2, CDK5, TACSTD2, SLPI, CKM, NXPE1, CX3CL1, GRAP2, TBC1D28, TEKT3, TMIGD3, RUFY4, DAB1, DMTN, TMEM150B, CRHR2, LPAR5, POTEF, IL9R, MAPK8IP2, RELN, RHAG, EGR2, PCDHA13, FBXO47,
EMILIN1, APBB1IP, RSPH10B, KRT17, FNDC8, MAP3K19, FAM163A, KCNK7, CXCR4, ABCG8, ETNPPL, EFCAB9, OLFML1, C16orf78, ACE, PHOSPHO1, CGB7, ZNFX1, HSD17B1, CD248, NACA2, FNDC1, ZNF546, PARP15, SLC22A6,
CCDC87, EXD1, BTBD16, TWIST2, FXYD2, KRTAP13-4, AMIGO3, ZC2HC1B, FGF9, HLA-DMB, NGFR, IL18R1, SPAG8, SLC36A2, ZNF804A, GJC2, FBXO15, TNFSF9, HLA-G, DBP, KLHDC8A, AGAP2, GDPD4, ZPLD1, TGM3,
SMIM17, CIB4, TMEM215, MMP12, OR14J1, CSF1R, IRX5, ORM2, LPA, FAT2, FLRT3, LMBRD2, C20orf204, MATCAP1, UBALD2, GRK5, PGLYRP1, PLK3, MGAT5B, TMPRSS2, HELLS, SEMA6A, NOL4L, PGBD4, HADHB,
FAM13C, TUBA1A, GLB1L2, CARNMT1, TGFBR1, GTPBP3, CASTOR2, LAS1L, RAMACL, KLHDC8B, PPP1R1C, MYBL1, NAGS, TSPEAR, SETDB1, GPC6, PLA2G7, ATP6AP2, NACAD, DCPH1, NPEPPS, ZNF26, H2AC14, OTULINL, PSKH1,
B2M, METTL5, PRPF38B, TMIGD2, GTF2IRD1, GYPE, SRA1, AIMP1, SLC25A15, RBM18, SPDYA, THOC7, MARCHF1, TBC1D19, SHMT1, SH3BGR, UBOX5, ADGRG5, FAM219A, JAK1, TMEM39A, TCF7, YWHAG, KLHL20, ATP23,
CCNA1, TASOR, CRIPTO3, RAB33A, FIBCD1, GPX3, C5orf63, DLEC1, REV3L, PPARG, TIFA, LYSMD1, AVPI1, PANX2, MYT1L, ADAMTS15, UAP1, NPAS3, KCTD11, TRPM6, SH3RF3, NTNG1, DKK3, ADAM10, OGFRL1,
TIMM23, VGLL4, POM121C, TAF12, WDR89, HLA-DMA, MACF1, PPP1R12B, UMAD1

Decreased expression (173):
SPINK8, SOWAHC, CHST15, INHBE, CBX7, CNTN5, IQUB, ABCG2, RPP14, CLVS2, BTG2, DEUP1, GADD45B, CFAP144, MAFA, PSD4, TMEM200C, CLNK, PPP1R3D, PADI2, MFNG, SCTR, ABCA12, MFSD6L, NHERF2,
HEPHL1, YY2, FSD2, BRD3OS, LOC122539214, CADM3, POM121L2, C2CD2, OPLAH, FAS, PRRT1, MC1R, ZNF25, C1orf167, FGFRL1, UPK3A, SYDE2, PLXDC2, DPEP1, AIFM2, EOLA2, ZC3H13, SLC12A4, SDR42E2, IFFO2,
FAM50B, UFSP1, CEL, TMEM139, RAD9B, CPT2, CLEC16A, SFRP1, PYGB, EEF1AKMT4, INPP4B, CHD7, THAP10, IPO7, GFM1, PHF1, EBP, CDCA7, NETO1, AK1, EPHX3, RPS9, PLXNA3, ANKDD1B, ENAH,
RNGTT, NUAK2, IFIT5, SNORC, ZNF165, AMOT, C3orf18, TMEM79, LZTS3, ST6GALNAC3, ARHGEF37, MYD88, FANCE, POLR1B, ACOX1, ANO1, NEMF, TEX2, TMEM132B, MASP1, MAOA, HEYL, POGLUT2, POU3F4, TRIM14,
POLR3E, ANKRD9, HMCN1, SYP, NAV2, FIZ1, ZNF518B, RCC2, ETV6, MSI2, IFT172, TYSND1, TMEM97, CELF2, APOE, CDK13, CDV3, DYM, TMEM175, HLA-F, GLT8D2, SUGP1, RUFY3, CYC1, MOCS3,
CTC1, TTYH1, SAP18, C3orf70, BRWD3, PPP1R16A, STN1, PRDM2, ARL15, THAP8, IL17RC, GIN1, DOCK3, ZNF74, ASTN2, CEP97, MTNAP1, CRABP1, MFGE8, ATP6AP1, EPHB2, TMEM218, TBXAS1, GALNT7, BLOC1S1,
CHODL, VAMP7, ZIC2, ZCCHC9, ERCC8, PTMS, ROR2, PAK4, RYR1, STX8, CCR5AS, DCLRE1A, CPLX2, SLC27A1, NUDT6, RPL35, CDC42EP4, TRMT5, NCDN, PDZD4, DYRK1A, TEX14, GRWD1
